14d TAN
Rattus norvegicus, Enrichr library TG GATES 2020

Set type: genes differentially expressed in rat or human cells and tissues after a compound
Resource: https://toxico.nibiohn.go.jp/english/

Genes (107):
- Adgrl2 (adhesion G protein-coupled receptor L2)
- Ahctf1 (AT hook containing transcription factor 1)
- Akap8l (A-kinase anchoring protein 8 like)
- Aldh1b1 (aldehyde dehydrogenase 1 family, member B1)
- Arhgap26 (Rho GTPase activating protein 26)
- Aspa (aspartoacylase)
- Aspm (assembly factor for spindle microtubules)
- Atxn1l (ataxin 1 like)
- BCL2A1A
- Bub1 (BUB1 mitotic checkpoint serine/threonine kinase)
- Cacna1d (calcium voltage-gated channel subunit alpha1 D)
- Ccna2 (cyclin A2)
- Ccnb1 (cyclin B1)
- Ccnb2 (cyclin B2)
- Ccne2 (cyclin E2)
- Cd74 (CD74 molecule)
- Cdc20 (cell division cycle 20)
- Cdc50b (cell division cycle 50 P4-ATPase accessory subunit B)
- Cdca3 (cell division cycle associated 3)
- Cdkl5 (cyclin-dependent kinase-like 5)
- Cdkn3 (cyclin-dependent kinase inhibitor 3)
- Cenpf (centromere protein F)
- Cenpk (centromere protein K)
- Chka (choline kinase alpha)
- Coq5 (coenzyme Q5, methyltransferase)
- Cyb5b (cytochrome b5 type B)
- Cyp2d4 (cytochrome P450, family 2, subfamily d, polypeptide 4)
- Dhcr7 (7-dehydrocholesterol reductase)
- Dpy19l4 (dpy-19 like 4)
- Ect2 (epithelial cell transforming 2)
- Elapor1 (endosome-lysosome associated apoptosis and autophagy regulator 1)
- Epha3 (Eph receptor A3)
- Esrrg (estrogen-related receptor gamma)
- Eva1a (eva-1 homolog A, regulator of programmed cell death)
- Fam117b (family with sequence similarity 117, member B)
- Fam13a (family with sequence similarity 13, member A)
- Farp2 (FERM, ARH/RhoGEF and pleckstrin domain protein 2)
- Fbxw7 (F-box and WD repeat domain containing 7)
- Frzb (frizzled-related protein)
- Fxyd2 (FXYD domain-containing ion transport regulator 2)
- Gck (glucokinase)
- GM14744
- Gnl3 (G protein nucleolar 3)
- Gsta3 (glutathione S-transferase alpha 3)
- Gstp1 (glutathione S-transferase pi 1)
- Hmmr (hyaluronan-mediated motility receptor)
- Homer1 (homer scaffold protein 1)
- Hsd11b2 (hydroxysteroid 11-beta dehydrogenase 2)
- Hyls1 (HYLS1, centriolar and ciliogenesis associated)
- Ints6 (integrator complex subunit 6)
- Kif20a (kinesin family member 20A)
- Kif20b (kinesin family member 20B)
- Knstrn (kinetochore-localized astrin/SPAG5 binding protein)
- Lepr (leptin receptor)
- Lmo7 (LIM domain 7)
- LOC100910558 (uncharacterized LOC100910558)
- LOC102546784
- Mat2a (methionine adenosyltransferase 2A)
- Mcm7 (minichromosome maintenance complex component 7)
- Mfap3 (microfibril associated protein 3)
- Mphosph10 (M-phase phosphoprotein 10)
- Myorg (myogenesis regulating glycosidase)
- Nfia (nuclear factor I/A)
- Nfyb (nuclear transcription factor Y subunit beta)
- Nr3c1 (nuclear receptor subfamily 3, group C, member 1)
- Onecut2 (one cut homeobox 2)
- Pclaf (PCNA clamp associated factor)
- Pcp4 (Purkinje cell protein 4)
- Pnn (pinin, desmosome associated protein)
- Ppan (peter pan homolog)
- Ppp2r1b (protein phosphatase 2 scaffold subunit A beta)
- Pprc1 (PPARG related coactivator 1)
- Prc1 (protein regulator of cytokinesis 1)
- Prkab1 (protein kinase AMP-activated non-catalytic subunit beta 1)
- Psat1 (phosphoserine aminotransferase 1)
- Psmg3 (proteasome assembly chaperone 3)
- Ptgis (prostaglandin I2 synthase)
- Pttg1 (PTTG1 regulator of sister chromatid separation, securin)
- Pus3 (pseudouridine synthase 3)
- Ramac (RNA guanine-7 methyltransferase activating subunit)
- Rbm39 (RNA binding motif protein 39)
- Rbpj (recombination signal binding protein for immunoglobulin kappa J region)
- Rcan1 (regulator of calcineurin 1)
- Riok2 (RIO kinase 2)
- Rnf138 (ring finger protein 138)
- Rnpc3 (RNA-binding region (RNP1, RRM) containing 3)
- Rprm (reprimo, TP53 dependent G2 arrest mediator homolog)
- RT1-Da (RT1 class II, locus Da)
- RT1-Db1 (RT1 class II, locus Db1)
- S1pr2 (sphingosine-1-phosphate receptor 2)
- Serf1 (small EDRK-rich factor 1)
- Setd5 (SET domain containing 5)
- Socs2 (suppressor of cytokine signaling 2)
- Tacc3 (transforming, acidic coiled-coil containing protein 3)
- Tbc1d14 (TBC1 domain family, member 14)
- Ticam1 (TIR domain containing adaptor molecule 1)
- Tmem144 (transmembrane protein 144)
- Tmem97 (transmembrane protein 97)
- Tmx4 (thioredoxin-related transmembrane protein 4)
- Top2a (DNA topoisomerase II alpha)
- Ube2c (ubiquitin-conjugating enzyme E2C)
- Ube2t (ubiquitin-conjugating enzyme E2T)
- Usp38 (ubiquitin specific peptidase 38)
- Zfp672 (zinc finger protein 672)
- ZFP750
- ZMIZ1OS1
- Zmym5 (zinc finger MYM-type containing 5)
